Gene set: BAG3
Organism: Homo sapiens
Source: Enrichr library LINCS L1000 CRISPR KO Consensus Sigs
Set type: genes differentially expressed after knockdown, knockout, mutation or overexpression of the named gene
Resource: https://maayanlab.cloud/sigcom-lincs/#/Download

Up-regulated or higher (244):
ABCC5, ACSL5, ADAT1, ADH1C, ADIRF, ADO, ALDH7A1, APOBEC3C, APOD, AQP1, AQP8, ARL6IP1, ATP8B1, BCHE, BDH2, BGN, BTG1, C4BPA, CASP1, CAV1, CAV2, CBR3, CBX1, CCL13, CCL18,
CCL19, CCL21, CCN2, CD320, CD36, CD3D, CD52, CD59, CDC20, CDC45, CDKN1B, CENPX, CFAP20, CFH, CFI, CHEK1, CHP2, CLU, COL3A1, CPM, CTDSPL, CTSC, CXADR, CXCL14, CYTIP,
DCUN1D4, DDHD2, DDX21, DHFR, DHRS11, DHRS9, DMAC2L, DMBT1, DSG3, EDN3, EEF1D, EGR2, EIF4EBP1, EIF4G1, ELOC, EMP3, ENY2, F2R, FABP5, FBLN5, FBXL12, FGFR1, FKBP11, FKBP5, FTO,
GGCT, GLUL, GNLY, GOLGA8A, GPM6B, GPNMB, GPR171, GSTT1, GSTZ1, GZMA, HACD2, HEATR1, HELLS, HERPUD1, HLA-DPB1, HOPX, HOXA5, HOXB7, HPGD, HS2ST1, HSBP1, HSD17B2, IGF2BP3, IGFBP2, IGFBP5,
IQGAP2, ITM2A, KCNJ15, KCNJ2, KLF6, KLRB1, KLRK1, KRT14, KRT2, KRT20, KRT5, KRT6B, LAP3, LGALS1, LGALS3, LIMA1, LITAF, LMO2, LMO4, LPL, LSM5, MAGT1, MAMLD1, MCAM, MCL1,
MCTP2, MET, MGP, MIS18A, MPZL2, MRPL39, MRPL42, MRPS33, MS4A1, MSANTD2, MT1E, MT1F, MT1G, MT1H, MT1HL1, MT1M, MT1X, MT2A, MYBL1, MYCBP, NCK1, NETO2, NIP7, NPIPB3, NTRK2,
NUDT21, NUPR1, OASL, OSBPL10, OXA1L, PCOLCE, PCSK5, PHGDH, PLAAT4, PLK1, PLPBP, PMAIP1, POSTN, PPIH, PPT1, PRDX2, PROM1, PRR11, PSMA2, PSMB10, PSMB8, PSMC3, PTN, PTPRN2, PTPRZ1,
PURA, PWP1, RAB11FIP1, RBM3, RBM34, RFNG, RFWD3, RHOA, RNASE1, RPA3, RPL39L, RPS4Y1, RPS6KA5, RRS1, S100A10, S100A2, S100A7, S100B, SAP30, SCG5, SCRG1, SDC2, SDHD, SELENOP, SERPINA1,
SF3A3, SFN, SFRP1, SH3BGRL, SHC1, SLC16A1, SLC20A1, SLC26A3, SLC4A4, SLC6A8, SLIRP, SMAGP, SPARC, SPINK1, SPINK2, SPINK5, SPRR1A, SPRR1B, SSBP1, STAP1, STK17A, SUCLG2, SUV39H1, TACC1, TAGLN2,
TEX10, TGFBR3, THY1, THYN1, TIMP3, TKT, TMEM204, TMSB15A, TMT1A, TNFSF10, TOMM20, TPD52, TRIM29, TXNIP, UBE2G2, YWHAB, ZNF395, ZNF721, ZW10

Down-regulated or lower (247):
QPCT, NEBL, SLN, POLD4, HBD, CILP, TMEM184B, IGF2R, SLC48A1, UQCRFS1, GALNT7, CSGALNACT1, NXF3, PBX2, CUL3, SNX7, HSPB8, LCN2, UBE3B, CNPY3, NOX4, CDC42SE1, PLCB3, INHBA, KRT7,
SUCO, PGD, HMOX1, MICAL1, NEFH, MAPKAPK2, MAGEB2, TGM2, LILRA2, ST3GAL5, DUSP5, INPP5F, RAP1GAP2, AOPEP, NUMA1, SPON2, ARHGEF3, ARID1A, PLEKHA5, DSG2, TNNC1, PTGES, TNS1, S100P, CTSZ,
GPRC5A, DNAJB1, DYNLT3, CD7, BIN1, VRK2, HSPH1, TBC1D9, LRP10, COG7, IL6, STEAP1, FHOD3, CD93, LILRA4, BAZ2B, CD55, ADIPOR1, ALDH4A1, STK38, TXLNA, CYP24A1, SCYL3, ATP2B4, BCR,
PPM1A, RNF103, ALAS2, WASF2, RGS10, NR4A2, ENPP4, SRPX, SPEN, IGLL1, PRUNE2, ATP2A3, BTG2, YPEL5, NCOA3, SPINT1, RNF6, TPM2, COMMD3, ADGRG6, ERBB2, IDH2, CORO1A, CD46, POGK,
DEPP1, STAT1, BCAM, LAT2, CDKN1A, TMC6, KYNU, STC1, CXCL1, SNCA, CXCL2, PERP, TFPI2, KIF1B, DCAF6, FAAH, SPR, TULP4, ODC1, KIAA0232, AKAP12, CDK8, TRIM28, MS4A3, SPINT2,
GOLGA3, CDC42, CDR2L, CENPE, F12, TRIP12, NAV3, CLSTN2, COL18A1, UBE3C, AFF1, RCBTB1, PLXNC1, HLA-DQA1, MAGEA4, MAP7, BIK, LPIN1, FAM171A1, PAPOLA, SLC7A11, ZHX2, AKAP8L, TRIM13, AHSP,
NID2, MYOM1, TNNC2, MGAM, CEMIP, SH3TC1, EPCAM, WDR26, BHMT2, TARBP1, GLCE, JUNB, CCDC92, SERPINB2, CLGN, ULK1, SEMA3B, CXCR4, DES, P4HA2, KIF1C, CHST15, ARPC4, ADIPOR2, NDRG1,
TM9SF2, BCL2A1, DNAJC12, TES, TASP1, HBB, JUP, ENO2, NPC1, PGGHG, DNAJB2, KDM6B, MYL2, KDM6A, EPS8L2, PRUNE1, WIPI1, SHTN1, PEG10, TCAP, COL9A2, CDC34, NAV2, STAM, NRCAM,
FAM114A1, PON3, CXCL3, TNFRSF1A, ZMYM2, AURKB, CCL20, ME1, HCLS1, MYB, BAG3, NOS3, SMTN, ULK2, INTS6, ADAMTS1, SLC19A2, ACKR3, SELL, RHOF, HSPA1A, SVIL, KRT19, CKM, FBN2,
TACC2, AEBP1, MBP, SPOCK1, LSR, AZU1, PRSS8, GALNT3, UBR4, CYP17A1, CHAC1, ACSL3, BASP1, IRF7, KDM5B, HSPA6, LTBP3, LIPG, ITSN2, SLC47A1, CYP4F3, VAT1
